Organism: Mus musculus
Source: Enrichr library HDSigDB Mouse 2021
Set type: gene signatures collected for Huntington's disease research
Resource: https://www.hdinhd.org/

Genes (111):
Glb1l, Hpgd, Pck2, Itga4, Ccna2, Oplah, Rasl10b, Higd1c, Pglyrp3, Cpb1, Crot, Pglyrp2, Pck1, Plekhn1, Aurkc, Slc2a3, Pglyrp4, Rnf148, Pgghg, Itga9, Ctdspl, Lyzl4, Fasn, Mpv17l2, Tbxas1,
Ldha, C4b, Klhl17, Map3k13, Smarce1, Rnf133, Frmpd4, Rnf130, Agpat3, Ldhal6b, Mef2c, Zfand5, Bbox1, Ldhb, Helq, Apmap, Ninj1, Chtf18, Acyp2, Kcnj2, Impa2, Fam135a, Hsdl1, Higd1a, Prdx6,
Ndor1, Serhl, Mef2a, Slc24a4, Fam135b, Nubpl, Ndc80, Asrgl1, Cd109, Myo1h, Acp7, Tada2a, Higd1b, Tmlhe, Spdef, Casz1, Prim2, Myo1c, Mef2d, Aldh1l2, Riox2, Rasl10a, Lyzl1, Dut, Nup210l,
Mov10, Ints12, Aldh1l1, Rnf150, Slc26a11, Lalba, Park7, Ctdsp1, Piga, Ccna1, Heatr1, Ldhc, Slc2a1, Uros, Engase, Grik2, Use1, Uqcrh, Adck5, C2cd3, Glb1, Grik1, Riox1, Rnf128, Kdsr,
Nup210, Pglyrp1, Cyb5r4, Rgn, Mthfr, Ctdsp2, Agpat4, Jagn1, Rnf149, Mad2l1, Hsp90b1

Gene set: Genes Down-Regulated In Expression In Drosophila S1 Line Encoding Toxic Repeat-Containing dsRNA GSE42910
Study: GSE42910
